Gene list: Intermittent Delays Sensitizing Rechallenge GSE117123 4
Species: Homo sapiens
Database: Enrichr library RNAseq Automatic GEO Signatures Human
Study: GSE117123
Set type: genes differentially expressed between conditions of a GEO RNA-seq study

Up-regulated or higher (250):
ABLIM1, ABLIM3, AC240274.1, ADAMTS15, ADRA1B, ADRA1D, AHRR, AK5, AKR1C3, ALDH3B1, ALPK2, ANXA1, ANXA2, AP2M1, APBB2, APOL6, ARL4C, ARSJ, ASS1, B4GALT1, BDNF, BEND6, BICC1, BRAF, C12orf75,
C1orf198, CALCOCO2, CALD1, CALHM5, CAP2, CAPN2, CARD11, CAV1, CAVIN1, CCBE1, CCDC80, CCN1, CCN2, CCPG1, CD163L1, CDC42EP3, CDH13, CKAP4, CLIC4, CNN2, COL1A1, COL1A2, COL5A1, COL5A2, COL8A1,
CPA4, CPED1, CRIM1, CRISPLD2, CRYAB, CTIF, CUL4B, CYLD, DACT1, DCBLD2, DCLK2, DDR2, DKK1, DLG1, DMTN, DPYD, DTWD1, EDIL3, EHD2, ELL2, ELMO1, EPB41L1, EPDR1, EPHB2, EPHX1,
ERRFI1, EXT1, F2R, F2RL2, FAM107B, FAM167A, FAM43A, FBN1, FCHSD2, FERMT2, FLNC, FNBP1, FOSL2, FRMD6, FSTL1, FTH1, FTL, FZD2, GBP1, GLIPR1, GLIS1, GPC4, GREM1, GREM2, GSDME,
HCN2, HIF1A, HPCAL1, HS3ST3A1, HS6ST1, HYCC1, IGFBP7, IGFN1, IL15RA, IP6K3, IRF1, ITGA11, ITGA2, ITGA3, ITGA5, ITGB1, JDP2, JPH2, JUN, KCNE4, KCNMA1, KRT34, L1CAM, LACTB, LASP1,
LCTL, LHFPL6, LIMA1, LOXL2, LRP11, LTBP2, MAGEA10, MAGEC2, MAP1B, MARCKS, MDGA1, ME1, MGAT5B, MMP2, MN1, MRAS, MSRB3, MXRA7, MYH9, MYLK, MYO1E, MYOF, NALF1, NCS1, NETO2,
NFASC, NGF, NGFR, NIBAN1, NMT2, NNMT, NR2F2, NRP1, NTN4, NUPR1, OLFML2A, OPTN, P3H1, P4HA2, PALLD, PAM, PDE1C, PDE4DIP, PDGFC, PDLIM1, PDLIM3, PDLIM7, PDZRN3, PEA15, PEG10,
PFN2, PHLDB2, PLA2G4C, PLAGL1, PLCD3, PLOD2, PNMA1, POPDC1, PRSS23, PSMB9, PTPN21, PTPRK, PTPRN, PTPRN2, RASA4, RCN1, RDH10, RFTN1, RIN2, RP11-295K3.1, RP5-1187M17.10, RRAS, RSU1, S1PR3, SAMD5,
SAMD9L, SCARA3, SCG5, SEMA3C, SERINC2, SETBP1, SH3BP4, SLC12A8, SLC2A1, SLC2A10, SLC8A1, SLIT2, SMARCD3, SNAI2, SNX18, SOCS5, SPANXB1, SPOCD1, SRPX2, ST8SIA2, STC2, SYNJ2, SYT1, TAPBP, TCF7,
TENT5A, TFE3, TFPI, TGFB2, TGFBR2, THBS1, TIPARP, TLR3, TMEM178B, TMEM43, TMSB4X, TPM1, TRIM16, TRIML2, TSPAN12, TSPAN2, TTLL7, VCL, VEGFA, VEGFC, VGLL3, WDR41, WNT5A, XAGE1A, XAGE1B

Down-regulated or lower (250):
AC009133.22, ACVR2B, ADAMTS3, ADCY1, ADGRB1, AEBP1, AFAP1, AGMO, AKAP19, ALDH1A1, ALDH1A3, ALDH4A1, ANKH, ANKS1A, AP1S2, APOC1, APOLD1, ARNT2, ARSB, ART3, ASAH1, ASB2, ASPNAT, ATP10B, ATP1A1,
ATP6V1B2, B3GALT1, B3GNT7, BACE2, BCAN, BCL2A1, BCL7A, BICDL1, BIN3, BTBD3, C10orf90, C1QTNF3, CCDC141, CD200, CD22, CD63, CDKN1C, CELF2, CEP170B, CERS1, CHCHD6, CHL1, CHST11, CLCN5, COL19A1,
CPN1, CRACD, CSPG4, CTHRC1, DAAM2, DAB2IP, DHRS13, DLL3, DMRT2, DNAH9, DUSP4, EBF3, EMILIN2, ERBB3, ESRP1, ETV4, ETV5, FABP7, FADS2, FAM117B, FAM174B, FAM78B, FARP2, FOLH1, FREM1,
FXYD3, G3BP2, GAB2, GALNT3, GDF15, GHR, GJB1, GK, GLDC, GNG7, GPM6B, GPRC5B, GRAP2, GRK5, GYG2, GYPC, HERC5, HIP1R, HNRNPF, HOXD13, HPN, HPS4, HRH2, HS3ST1, IGSF3,
INAVA, INPP5F, INTS6L, INTS9, IRF4, IRX6, ITGAX, ITIH5, ITIH6, KCNJ10, KDR, L3MBTL4, LAD1, LDB3, LDLRAD3, LEF1, LGI3, LITAF, LOXL4, LPL, LRP2, LRRN4CL, LYSET, MAG, MAML3,
MANSC1, MBOAT1, MC1R, MCF2L, MCOLN3, MED28, MELTF, MIMS1, MITF, MLANA, MOB3B, MREG, MUC7, NBL1, NEDD4L, NELL1, NEMP2, NFATC2, NHSL1, NR4A2, NRROS, NUP210, OPHN1, PACSIN2, PCDH7,
PCSK6, PDE3B, PFKFB4, PGCKA1, PHLPP1, PIGM, PINX1, PLA1A, PLEKHB1, PLEKHH1, PLPP2, PPM1H, PRMT7, QDPR, RAB38, RAPGEF4, RASA3, RASSF3, RELL1, RFTN2, RGS12, RNASE1, RNF125, RNF157, RNMT,
ROPN1, RPS6KA5, RRAGD, RUBCNL, RXRG, SAMD4A, SCARB1, SDCBP, SELENON, SERPINA3, SGCD, SGK3, SH2B3, SHMT1, SIRPA, SLAMF7, SLC18A1, SLC24A2, SLC24A5, SLC25A4, SLC25A40, SLC35B2, SLC45A2, SLC47A1, SLC5A4,
SLC67A1-AS, SMPDL3A, SNTB1, SNX10, SORCS1, SOX10, SOX8, SPRED2, SPRY4, SRGAP1, ST3GAL6, ST8SIA1, STAMBPL1, STAT5A, STIM2, STK32A, STOM, STXBP1, STXBP2, TBC1D14, TBXAS1, TDRD7, THEM6, TLNRD1, TMC6,
TMCC2, TMEM163, TMEM164, TMEM229B, TNFRSF14, TNFRSF19, TRAF3IP2, TRAF4, TRIB2, TRIM51, TRPV4, TSPAN14, TUBA8, TUBB4A, TYR, UCN2, USP6NL, WDFY1, WDR91, WIPF1, WSCD1, YTHDF2, ZC3H13, ZDHHC20, ZFPM1
